Gene set: CRCGN015_MCF10A.TP53.M_24H:B24
Species: Homo sapiens
Database: Harmonizome dataset Carcinogenome Chemical Perturbation Carcinogenicity Signatures
Description: 5-(4-{2-[methyl(2-pyridinyl)amino]ethoxy}benzyl)-1,3-thiazolidine-2,4-dione 11.65 um perturbation at 24 h in MCF10A.TP53.M (Carcinogenome)
Set type: small molecule perturbation
Association: gene-small molecule perturbation associations by differential expression of gene following small molecule perturbation
Measurement: gene expression by L1000 assay

Increased expression (98):
USP7, KCTD5, CCP110, STIMATE, VGLL4, TMEM186, DENND2D, SPAG4, PPP1R13B, AGL, SNX11, TLCD3A, GARRE1, NAA15, HSD17B11, TSPAN6, METTL22, MPHOSPH10, NDUFC1, CEPT1, CARHSP1, MCUR1, PYCR1, SRC, TBPL1,
DEXI, POLE2, KATNA1, FIP1L1, HBA1, LPGAT1, NDUFAF3, RWDD1, NCOA6, FRG1, EIF1B, BOLA2B, SCAF8, WIF1, CINP, CNRIP1, TCF12, PNKP, ELP5, NELFA, POLR3K, DYNC1LI1, INPP1, OSGEPL1, SAP30,
MOK, ECH1, MED28, EMP2, ATP5ME, ASTE1, UTP11, PCBD1, PDXDC1, MOB4, P3H4, MMP1, MPZL1, MRPL18, TFB1M, AGR2, REV1, EXOSC4, SRSF4, PLSCR3, TMEM11, HAPSTR1, MARK3, CEP76, RBM22,
NARS1, MYO5C, CYFIP1, EMC8, HSPA4L, JAM3, BLMH, MAPKBP1, BLVRA, TRAF3, U2AF2, EVA1B, XPO6, PAGR1, BEX2, NPIPB5, GMPPB, FHL2, CTNNAL1, CPM, USP4, CHMP2A, SNRPF

Decreased expression (177):
DYNLT3, CCNB1, ATF5, KRT14, SLC35F2, ACOT9, MRPS2, PTK2, MED22, CAPN2, SLC12A6, PAEP, PRDX4, RGS2, SLC14A2, ITGAX, DNAJC15, CYP2A6, SLC6A12, CYP2C19, CLCNKA, C1QBP, LOC127933115, COQ4, RASGRP3,
CAVIN3, HTR1A, CASQ2, ATF3, AKR7A3, ACKR5, KRT38, NMRK1, RFPL3, BFSP2, CSDC2, GFRA4, STAB2, KRT76, RCBTB2, FTCD, ITGB1BP2, PRCP, OR12D2, RNF208, SLC17A1, EYA4, SLCO1B3, CYP2A7, SERPINA4,
TRPV5, MAPK8, CHST8, GUCY1A2, GRWD1, SLC17A4, RIPK1, ATL2, CYP1A2, FOXL1, OLFML2A, VAV1, PPP1R13L, POLE3, GLRA2, CA14, SLC16A2, IFNA13, CHST4, PIK3C2B, PTPN7, BASP1, APOO, SEMA7A, KLHL35,
CHRNA6, DENND1C, ATP11B, THUMPD2, PRKG2, ERN1, IQCE, APOBEC2, ACADL, TSPOAP1, BIN2, RAP1GAP2, PBLD, GABARAPL1, PFKFB1, KCNV2, CRHBP, PDHA1, PDE1B, NME8, GCGR, MAP3K14, CHAD, CDC37L1, TRPM6,
ASS1, GABRG2, GFI1B, KRT8, YPEL5, PRKAR1B, HTR1D, IFNA21, ATXN10, CYP26A1, AKR1D1, OTC, SLC38A10, B3GNT3, TSC1, CSRP1, SYT2, CDH15, OGDHL, CBX2, SLC4A5, ZNF507, OR7C2, NELFB, IDO1,
WDR55, TLR6, HTR3A, TNFSF10, LUZP4, DNAH3, TTLL7, VNN1, CYTH4, GJD2, NTN1, PTPRT, CHRM2, CDKL2, GBX1, IGFBP7, NQO2, FLRT3, SARS2, ZC4H2, CTRL, DIPK2B, SLC12A3, ZNF318, ZMAT4,
ZFR2, GOLT1A, MED31, CUBN, CNPY3-GNMT, PLK2, RAB3D, UPB1, CYP4A11, CFAP74, SLC6A1, FAN1, TTLL1, CACNG1, PRRC2B, HAO2, SEC16A, TRMT2B, SLC38A2, LY9, MYO1F, SAMD4A, PLEKHA6, PZP, SLC4A1,
CLCNKB, ASCL3
